Set: Selinexor _NCI-H596
Species: Homo sapiens
Database: Harmonizome dataset Tahoe Therapeutics Tahoe 100M Perturbation Atlas
Description: Selinexor perturbation in NCI-H596 cell line (Tahoe Therapeutics)
Set type: drug perturbation
Association: gene-drug perturbation associations by differential expression of gene following drug perturbation
Measurement: gene expression by RNA-seq

Increased expression (99):
- FTL (ferritin light chain)
- DDX1 (DEAD-box helicase 1)
- FAT1 (FAT atypical cadherin 1)
- MDM2 (MDM2 proto-oncogene)
- LPP (LIM domain containing preferred translocation partner in lipoma)
- PCLO (piccolo presynaptic cytomatrix protein)
- PTPRK (protein tyrosine phosphatase receptor type K)
- EGFR (epidermal growth factor receptor)
- AKAP12 (A-kinase anchoring protein 12)
- XPO1 (exportin 1)
- RPS8 (ribosomal protein S8)
- TPM4 (tropomyosin 4)
- LGALS12 (galectin 12)
- BIRC6 (baculoviral IAP repeat containing 6)
- ITGA2 (integrin subunit alpha 2)
- SAMD4A (sterile alpha motif domain containing 4A)
- FZR1 (fizzy and cell division cycle 20 related 1)
- TCF12 (transcription factor 12)
- YWHAG (tyrosine 3-monooxygenase/tryptophan 5-monooxygenase activation protein gamma)
- CACNA2D3 (calcium voltage-gated channel auxiliary subunit alpha2delta 3)
- ALCAM (activated leukocyte cell adhesion molecule)
- MACF1 (microtubule actin crosslinking factor 1)
- APP (amyloid beta precursor protein)
- BBX (BBX high mobility group box domain containing)
- PARD3B (par-3 family cell polarity regulator beta)
- CPEB4 (cytoplasmic polyadenylation element binding protein 4)
- ERBB4 (erb-b2 receptor tyrosine kinase 4)
- FER (FER tyrosine kinase)
- PTK2 (protein tyrosine kinase 2)
- ZC3H3 (zinc finger CCCH-type containing 3)
- SHANK2 (SH3 and multiple ankyrin repeat domains 2)
- SRPK2 (SRSF protein kinase 2)
- CERS6 (ceramide synthase 6)
- JMJD1C (jumonji domain containing 1C)
- UBE2H (ubiquitin conjugating enzyme E2 H)
- N4BP2L2 (NEDD4 binding protein 2 like 2)
- SMYD3 (SET and MYND domain containing 3)
- OGA (O-GlcNAcase)
- KDM2A (lysine demethylase 2A)
- KMT2C (lysine methyltransferase 2C)
- RERE (arginine-glutamic acid dipeptide repeats)
- RPS6 (ribosomal protein S6)
- PATJ (PATJ crumbs cell polarity complex component)
- PPP3CA (protein phosphatase 3 catalytic subunit alpha)
- INHBA (inhibin subunit beta A)
- TXNRD1 (thioredoxin reductase 1)
- TAS2R14 (taste 2 receptor member 14)
- ENO1 (enolase 1)
- EREG (epiregulin)
- MAP4K4 (mitogen-activated protein kinase kinase kinase kinase 4)
- AOPEP (aminopeptidase O (putative))
- PLCB1 (phospholipase C beta 1)
- UTRN (utrophin)
- SLC2A13 (solute carrier family 2 member 13)
- SMAD3 (SMAD family member 3)
- CADM2 (cell adhesion molecule 2)
- THSD4 (thrombospondin type 1 domain containing 4)
- GMDS (GDP-mannose 4,6-dehydratase)
- ZC3HAV1 (zinc finger CCCH-type containing, antiviral 1)
- VMP1 (vacuole membrane protein 1)
- BRIP1 (BRCA1 interacting DNA helicase 1)
- EXT1 (exostosin glycosyltransferase 1)
- COL8A1 (collagen type VIII alpha 1 chain)
- RPS12 (ribosomal protein S12)
- SLTM (SAFB like transcription modulator)
- CMIP (c-Maf inducing protein)
- TAF15 (TATA-box binding protein associated factor 15)
- PRKD3 (protein kinase D3)
- EPS8 (EGFR pathway substrate 8, signaling adaptor)
- RPLP1 (ribosomal protein lateral stalk subunit P1)
- UBE2D3 (ubiquitin conjugating enzyme E2 D3)
- FNDC3B (fibronectin type III domain containing 3B)
- ELL2 (elongation factor for RNA polymerase II 2)
- PLEKHA5 (pleckstrin homology domain containing A5)
- DCBLD2 (discoidin, CUB and LCCL domain containing 2)
- HNRNPD (heterogeneous nuclear ribonucleoprotein D)
- P4HB (prolyl 4-hydroxylase subunit beta)
- HERC4 (HECT and RLD domain containing E3 ubiquitin protein ligase 4)
- PDE3A (phosphodiesterase 3A)
- MARCHF7 (membrane associated ring-CH-type finger 7)
- PARD3 (par-3 family cell polarity regulator)
- TAX1BP1 (Tax1 binding protein 1)
- FTH1 (ferritin heavy chain 1)
- SQSTM1 (sequestosome 1)
- NSMCE2 (NSE2 SUMO ligase component of SMC5/6 complex)
- GRB10 (growth factor receptor bound protein 10)
- NHSL1 (NHS like 1)
- TRIO (trio Rho guanine nucleotide exchange factor)
- RIGI (RNA sensor RIG-I)
- PCBP3 (poly(rC) binding protein 3)
- FNIP1 (folliculin interacting protein 1)
- NAP1L1 (nucleosome assembly protein 1 like 1)
- SND1 (staphylococcal nuclease and tudor domain containing 1)
- DOCK4 (dedicator of cytokinesis 4)
- CTNNA1 (catenin alpha 1)
- DSCAM (DS cell adhesion molecule)
- RAD51B (RAD51 paralog B)
- HSP90AA1 (heat shock protein 90 alpha family class A member 1)
- SRGAP1 (SLIT-ROBO Rho GTPase activating protein 1)

Decreased expression (81):
FN1, PDE4D, NKD1, CD55, EFNA5, GAPDH, VIM, PSD3, PDE10A, PITPNC1, PTMA, RORA, ERO1A, GOLGA4, ATXN1, TPT1, LAMA4, PGK1, NALF1, B2M, NBEAL1, PRRC2C, RPL35A, HSPA5, SETD5,
LOC102724023, RPL26, NAV2, IMMP2L, HNRNPU, SEC31A, SPAG9, HDLBP, HNRNPA2B1, ROBO1, ROBO2, GPC6, ASH1L, CDH13, PRKCA, VCL, NDRG1, HSP90B1, RPL23, PABPC1, ITGB1, ZNF292, ELOVL5, MT2A, FNDC3A,
BPTF, ESYT2, HSP90AB1, PTPRM, SGIP1, MMAB, PDLIM5, SBF2, MAML2, ASPH, AKAP13, FOS, NUFIP2, NFAT5, LDHA, ERRFI1, BMPR2, TIMP3, DST, RBM25, PTPN12, TBC1D22A, CALR, EIF1, RPS19,
TMSB10, PRELID2, AGAP1, MYO1E, GBE1, HLA-B
